Set: MMP17
Species: Homo sapiens
Database: Harmonizome dataset CM4AI KOLF21J CRISPRi Gene Perturbation Atlas
Description: matrix metallopeptidase 17 (membrane-inserted). Proteins of the matrix metalloproteinase (MMP) family are involved in the breakdown of extracellular matrix in normal physiological processes, such as embryonic development, reproduction, and tissue remodeling, as well as in disease processes, such as arthritis and metastasis. Most MMP's are secreted as inactive proproteins which are activated when cleaved by extracellular proteinases. The protein encoded by this gene is considered a member of the membrane-type MMP (MT-MMP) subfamily. However, this protein is unique among the MT-MMP's in that it is a GPI-anchored protein rather than a transmembrane protein. The protein activates MMP-2 by cleavage. [provided by RefSeq, Jul 2008] (NCBI Entrez Gene Database, 4326)
Set type: gene perturbation
Association: gene-gene perturbation associations by differential expression of gene A following perturbation of gene B
Measurement: gene expression by RNA-seq

Increased expression (251):
NPAP1 HSD3B7 SULT1A4 MORN3 FAM86B2 TNFSF10 FAM221B POSTN ZNF556 TDRD9 KCNE2 KCNJ9 HBA1 FFAR4 ZNF502 SCG2 CTRC IZUMO3 MUC6 WNT3A NCF2 MYBPC1 OSR2 CCL5 DLX4
LGR6 SPAG6 PMCH SGCA FAM161B CYP4B1 TWIST1 CLEC2A IRX3 CD226 GLB1L PNLDC1 EVPL OIT3 NPIPA8 LRRC61 CRYGC B3GNT8 ACOT12 SLC39A12 SP5 AIPL1 MYL5 FAM181B TMEM88
LOC124903317 DUSP8 KRT80 SRGN FIMP1 FOXN4 IQUB PROC WNT16 ARL14EPL TRPA1 GBP2 TMOD4 CES4A COXFA4L2 SMIM39 FAM90A11 PRR20G RPS21-DT C20orf204 SERTM2 MINDY4B FAM240B VSIR MS4A5
CCDC42 MTNR1B PCDHA3 RS1 SLC22A11 SLC22A16 P2RY4 SIX2 KLRC2 RASL10A FGF23 VIT CHRD THPO LRRN4CL HNF1B PTH VCX3A GSC EXOC3L1 KCNT1 RUNX3 AWAT2 ZIC4 SLC5A1
MYOZ2 APOD KLF1 IL21R ERICH6B SLC32A1 WFDC1 GOLGA6B CALHM2 SNX31 DRD2 APBB1IP CRHBP CPSF4L SPTBN5 NPPA ATP6V0A4 CCL27 TSNAXIP1 ARHGAP20 DNAJB13 CLDN34 ARR3 HHATL SHISA8
LMOD2 ISLR PSG1 MOG GPHA2 CLEC1A EFCAB12 MSMP ERVV-1 KCNA7 PCDHAC2 MEPE DMRT3 GFRAL LRRC43 KLK4 ART1 CWH43 UTS2R OCM EPHA3 RASL11A AMH ACSBG2 ETV3L
APOB CCDC74A SCGB1A1 ANKRD33 HEPN1 PRSS57 FZD1 SLC51B HTR4 CLCNKB SCN3A ACTR3C TSKS FITM1 RNF224 FGF16 ASAH2 EPN3 GALNT15 GPRC5A MAGEB17 MORC1 PLA2G4E CLNK FRAT2
RTN4RL2 FAM178B PKD1L3 SLC12A1 ODC1 ZFP82 PFDN5 ZBTB8A NEFH MYO3A RPL28 MAD2L1 PTK6 DSPP RPS13 CCDC120 PSMA7 CFL1 PDE3B SLC33A2 TUBA1C FAF2 RPL36 SLC75A1 ERMN
MPPED1 BNIPL SPATA32 CD58 COPS3 GSTK1 SNRPD3 ARRDC2 DUSP26 BTN1A1 CYP2E1 OPRD1 RIT2 EEF1D GMPPA PSMC1 NUP37 ATAD2 WTAP PTPRD SUPT5H EGLN1 PPM1D PPIA NME2
RPLP1 NPSR1 FAM194C GPR137B SLC23A1 GPR162 PRSS50 STK31 TMEM17 OR2A14 DDX5 WFDC2 MINPP1 ATIC COQ5 PTGFRN SIMC1 OS9 ZNF613 GADD45G PTTG1 LSM4 ZNF773 PBDC1 ZFP37
DDOST

Decreased expression (108):
MYO7A, HSD17B8, SLC8A3, ZNF764, COL16A1, LIPG, CBLIF, ABHD1, NGFR, SBK2, ANGPTL7, TRPC3, SLC5A5, RTP1, HHEX, TRPV6, CIMAP2, RECQL5, MAP6D1, TMEM40, ANO3, CHD5, CHRNB4, GBA3, MARCHF9,
GABRR2, PEAK3, HLA-G, LIPT2-AS1, PCDHGA1, RELN, HSD17B1, ZGLP1, HCK, SFTA2, C17orf114, TEX29, ACSS1, FNDC5, PDSS1, TIGD3, TBC1D16, CCDC81, EFNB1, KIF1A, COA7, POU6F1, SORT1, NOS1AP, C4orf36,
RAPGEF2, MTRFR, BBX, NLRP12, EXOC1, NOMO2, LSMEM2, ARAP2, NCOA3, C9orf153, WDR90, MMP17, OR52A1, NUP35, HSPA1A, PANK4, E2F2, C16orf89, IAPP, NPR2, NME9, FICD, MRFAP1L1, IPPK, TMEM128,
PCDHGB6, SIN3A, ZKSCAN4, TPP2, SLC37A3, HAS2, ALS2CL, ALKBH4, ABITRAM, MIB1, IGF2BP1, SPTAN1, EMP3, SMG1, UVRAG, CAV2, CEP104, DAXX, CHD4, NTN1, ETS1, HSF1, FIGN, CORO1C, PARP8,
DYNLT5, DNAH6, ENPP3, NSF, GRHL1, BUB1B, USP46, SLC1A4
